Organism: Homo sapiens
Source: Enrichr library LINCS L1000 Chem Pert Consensus Sigs
Set type: genes differentially expressed after treatment with a drug or compound
Resource: https://maayanlab.cloud/sigcom-lincs/#/Download

Up-regulated or higher (247):
ABCC5 ACSM3 AEBP1 ALDH1A1 ALDH2 ALDOB AMIGO2 ANO1 APOD AREG ARF3 ARHGAP32 ARNT2 ASNS ASPN ASRGL1 AXL AZU1 BAZ2B BCAM BCL7A BGN BIK BRD4 CA12
CAB39 CALR CAP2 CASP2 CCN2 CCN3 CCNB1IP1 CCP110 CD163 CD4 CD40 CD55 CD74 CEMIP2 CILP CNN3 COL18A1 COL9A2 COMP COPS7A CPA3 CRISP3 CS CSF2RB CSGALNACT1
CST3 CTSK CUX1 CYBRD1 DCN DEPP1 DEPTOR DGKD DHRS3 DHX40 DLC1 DLGAP4 DLX2 DLX5 DMPK DNAJA3 DNM1L DNMBP DRC9 DYNC1I1 E2F2 EFEMP1 EFHC2 EFHD1 EHF
EIF2S3 ELANE ELOVL5 EMX2 ENAH ENPP2 EPHA3 EPHA4 EPHX1 EREG ERGIC2 F3 F5 FBLN1 FBLN2 FCER1G FCN1 FGFR3 FIS1 FRY G3BP1 GADD45G GATM GEM GJA1
GNA11 GPC4 GPNMB GPRC5A GSTA1 HECA HLA-DMB HLA-DRA HMGB1 HNRNPL HPSE HSPG2 ID1 ID4 IDH2 IFT122 IFT57 IGFBP2 IGFBP3 IGFBP5 IL11 IL1R1 IMP4 INHBA INPP4B
ITGA6 ITGB4 JCHAIN JUNB KANK1 KCNN3 KDM5C KLF9 KLHL24 KRAS KRT81 LARP6 LEF1 LGR5 LIMD2 LRIG1 LRRC15 LRRC17 LTF MANSC1 MEIS2 METTL17 MGAM MMP11 MMP13
MOK MPO MS4A3 MSRA MSX1 MTA1 MTCL1 MTUS1 MYB MYH10 MYO5C NAT1 NDUFS1 NNMT NOP2 NRGN NUP85 NXN OLFM4 OLFML2B OXA1L P3H2 PDGFD PDP1 PFKM
PIGB PIGR PIGT PILRB PKIG PLBD1 PLN PLXNA2 PMP22 PNPLA2 POLR1D PPP1R3C PRAME PRG2 PRKAR2B PRKCSH PROCR PRTN3 PTGS2 PTPN3 RARA REG1A RELB RER1 RERE
RGS13 RGS16 RIMS3 RIN2 RNASE2 RNF115 RPS6KA5 S100A8 SERPINB2 SFRP1 SFRP4 SLC12A2 SLC17A3 SLC1A4 SLC25A4 SLC31A2 SLC39A14 SLC3A1 SLC47A1 SLC5A6 SLCO4A1 SOD2 SPOCK1 SRC SSX2IP
STC1 STXBP2 TAF15 TCF4 TCN1 TGFB1I1 THOC6 TIAM1 TIPARP TNFSF10 TNIK TPPP3 TPSAB1 TPSB2 TXNL4B UCP2 VTCN1 XAB2 ZBTB16 ZBTB18 ZEB1 ZHX2

Down-regulated or lower (244):
A2M, ABCG2, ABHD2, ABHD6, ACAA2, ADCY7, ADGRG2, ADO, AFP, AHR, AKR1C1, AKR1C2, ALB, ANGPT1, ANOS1, ANPEP, ANXA6, AQP3, ARF6, ARHGAP45, ARL6IP1, ARMCX2, ARPC3, ARPC5, ASS1,
ATM, ATP8A1, ATP8B1, AZGP1, BAG3, BEX1, BHLHE41, BPIFA1, CALCA, CARHSP1, CBR3, CCL4, CCL5, CCNB1, CCND2, CD3D, CD52, CD69, CD99, CDH1, CEACAM5, CES1, CGA, CH25H, CHGB,
CHL1, CHRDL1, CKS2, CLEC11A, COBL, COG7, CPE, CPT1A, CRABP1, CRYAB, CRYBG1, CTBP1, CX3CR1, CXADR, CXCL13, CXCL8, DDX3Y, DENND1B, DHRS2, DHRS9, DNMT3B, DNTT, DOCK10, DPYSL2, DSP,
EGR2, EIF1AY, ELF3, EPB41L3, EPCAM, ETFB, FABP7, FGA, FGB, FNBP1, FSCN1, FYB1, GALNT11, GCLM, GLDC, GLIPR1, GNPTAB, GPM6B, GPR171, HACD2, HEATR1, HMG20B, HOMER1, HOPX, HSPA1A,
HSPA6, HSPA8, HSPB8, HTATIP2, IDH1, IER5, IFNAR2, IKZF1, IL17RB, IL32, INAVA, ITGB2, ITM2A, JPT1, KCNJ16, KCTD12, KDM5D, KLF10, KLF6, KLK6, KLRK1, KRT1, KRT17, KRT7, KYNU,
LAMB1, LAT2, LGALS3, LPCAT1, LPL, LSM5, LY6E, LY75, MAF, MAPK13, MARCKS, METTL9, MSMB, MSMO1, MXRA7, NAAA, NAP1L2, NDRG1, NEFH, NEFM, NELL2, NFATC3, NKX2-2, NMRK1, NPIPB3,
NR3C1, NRCAM, OLFM1, OLFML3, OPN3, PAPSS2, PCNA, PCSK1N, PDZK1IP1, PEG3, PGK1, PHLDA1, PHLDA2, PIK3CD, PLIN3, PLK1, PNMA1, PRKCB, PTGER4, PTN, PTPRN2, QPRT, RAB11FIP1, RAB25, RAP2A,
RARRES2, RBM34, RBM47, RBP4, RET, RHOF, RNASET2, RNF125, RPS4Y1, RUNX3, S100A10, SAMSN1, SCAF4, SCG2, SCG3, SELENOP, SELL, SEMA4D, SERINC5, SERPINB1, SERPINB6, SEZ6L2, SFN, SFTPA2, SFTPC,
SGPP1, SKAP2, SLAMF7, SLC2A3, SLC39A6, SLPI, SNAP25, SOWAHC, SPINK2, STK17A, STUB1, SUMO3, TACSTD2, TAOK3, TARBP1, TARP, TCF7, TCTA, TENT5A, TEX10, TFF1, TFPI, TGFBR3, TIMP4, TRAPPC3,
TRIM14, TRIM29, TRIM36, TTC39A, TUBA4A, USP9Y, VAMP1, VDAC1, VPS28, WASHC4, XPO7, XYLT1, YWHAB, ZC3HAV1, ZMAT3, ZNF136, ZNF160, ZNF44, ZNF83

Gene list: STF-31
